Organism: Homo sapiens
Source: ChEA3 benchmark signatures
Content: genes that go down after a single transcription factor is knocked out, knocked down or overexpressed (GEO study)

Genes (244):
MT1F, MORC2-AS1, DGCR5, MOSPD1, TENT5D, CCDC148, ZNF562, IL10RB, OR10C1, H2AC19, CA10, MED10, CXCL10, COX14, EAF2, ZNF705G, H2AC18, CSRNP1, HSD17B1, ZNF738, CIDEB, ELOVL1, HPD, TG, P3H4,
CCNQ, TOP3B, LYPLAL1, TMBIM1, CNTNAP3, HRC, NFKBIA, IFI6, ORM1, IFI27, AK1, BLVRB, FDX2, ID3, TAAR8, MIR526A2, ALPP, LRRFIP1, ADCK5, RNF113A, SMNDC1, SMAD6, VCX3B, BCAT1, FCAR,
MIR1224, HMGB3P1, SNORD3A, CDK11A, IFITM3, IFITM1, PRY2, BIK, MINDY1, TRIM49D1, SLC25A47, SLC34A1, KIF22, OASL, JPH3, SLC71A3P, LINC00161, SLC4A9, ABHD16B, MIR106B, ASH1L, TRIM49D2, ARHGAP15, ID2, PPIEL,
MPHOSPH6, GPER1, TMC4, LMOD3, B3GALT2, PTGR1, SAMD9, CRYM, SNORD41, KRT19, SPAAR, TUBB3, MIR761, NFIL3, USP36, RHOU, CAMK2N2, HOXC9, VKORC1L1, FMNL1, CYP11A1, IFITM2, TFF2, TIMM8B, SAMD8,
DDIT4L, COL21A1, PGC, POLR3K, DNAH17, TRIM51, SEMA3E, S1PR3, SEC11C, RAB13, COQ4, KLHL20, IFIT3, SNORD78, PITX1, H2BC4, P3H2, SELENBP1, NDE1, FICD, EMC9, ZCCHC4, SELENOW, PLA2G7, CROT,
RLN1, SSTR2, PLSCR3, LIN52, MAP1B, DISP1, HEY1, LPXN, MOB2, PDCL3P4, TTC1, HLA-DMA, IFI44L, MIR10B, ASB10, MSX1, CFAP74, CCDC24, OR10H1, S100A11, LEPROT, USP49, LIN7B, ALAD, CGAS,
VCY, TRIM48, SNORD3C, KGD4, ITPK1-AS1, ISG15, GBP2, LRRC52, LRATD1, VCX, FAM110B, PANX2, GHR, CES2, KLF6, AOC4P, DSN1, FOXD4L1, MICAL1, IFIT2, VCX3A, ID1, SPATA20, NHERF4, ZFAND2B,
TMEM138, CCL5, ACTG2, SNF8, H2AC6, MAFB, ZFAND2A, LENG1, DYNLL2, TAX1BP3, COA6, FKBP1AP1, PLK3, VWA7, PRSS27, TMEM79, BBS4, GPR139, SEMA3C, ALKBH6, ATP2B1-AS1, PROP1, ZNG1C, VTRNA1-2, SNORD55,
PLAAT4, MESP1, VCX2, AZGP1, MBD4, CARHSP1, MIR624, IFIT1, NENF, CRIP2, SELENOM, ZNF660, FOXP3, TRPM8, NIPAL3, DNASE2, IGFBP3, CLN5, ATG12, NRDE2, RNA5S9, ZNF557, SERTAD1, DNASE1L3, TPMT,
EPX, IFI44, F13B, ACTA2, LCA5L, WDR83, ITCH-IT1, CSPP1, ZFPL1, HAUS2, BPY2C, STX4, GNPTG, NRAV, GADD45GIP1, GABRA2, PSMA2, KCNK16, LGI4

Experiment: FOXA1 OE HUMAN GSE49153 CREEDSID GENE 2963 DOWN
